# LSM7

Organism: Homo sapiens
Source: Harmonizome dataset LINCS L1000 CMAP CRISPR Knockout Consensus Signatures
Set type: gene perturbation
Association: gene-gene associations by differential expression of gene A following perturbation of gene B
Measurement: gene expression by L1000 assay

LSM7 homolog, U6 small nuclear RNA associated (S. cerevisiae). Sm-like proteins were identified in a variety of organisms based on sequence homology with the Sm protein family (see SNRPD2; MIM 601061). Sm-like proteins contain the Sm sequence motif, which consists of 2 regions separated by a linker of variable length that folds as a loop. The Sm-like proteins are thought to form a stable heteromer present in tri-snRNP particles, which are important for pre-mRNA splicing.[supplied by OMIM, Apr 2004] (NCBI Entrez Gene Database, 51690)

Increased expression (250):
MME FABP4 XPO7 ID4 CRABP2 SSBP2 MXI1 AKR1B10 IGFBP2 TPD52 CXCR4 FIS1 JMJD6 SELENOP RGS5 BHLHE41 SLC12A2 HACD3 GBP2 HILPDA RAB11FIP1 NTRK2 SCGB2A2 AZGP1 RAB20
ADIRF SGCE UBE2H ADM PDGFD CAV2 SFRP4 VWA8 TGFBR3 SCGB1D2 RHOH STOM TCF7L2 CTTN PRPF3 DNAJA3 GAB2 NOLC1 LCP1 HK2 RGCC ABHD4 COL11A1 SPRY1 MNDA
SMNDC1 ERBB4 KCNJ2 GLUL PPP2R2A FGFR1 AKAP8 PRPF4 ZHX2 ANXA3 PDGFRL AIM2 AUTS2 TNFSF4 DNAJC2 CRYAB IGFBP6 JAM3 OLFML2A RSL1D1 ENSA PCSK5 LAMTOR3 ACTB CSTA
SLC2A1 TMEM100 PDE4B WLS IFI16 C8orf33 PRDX1 PRKD2 OXTR CHD7 TFAP2C TNS3 SELE IGF1R HHEX KLK10 MED6 ADGRL2 PIK3R4 STAT3 MSMO1 GPX2 TPM4 IL1RN BHMT2
IL15 TNS1 DDR2 PBX1 TP63 PTPRZ1 AKAP12 IFNGR1 MCL1 CLIC5 MYL9 HSPA5 HMOX1 DCTN6 EIF1AY EFHD1 ISG20 PTHLH RPIA TMEM33 HSP90AB1 AFF1 CAV1 ZDHHC6 CLU
AKAP8L AUH CTSK GAS1 FOXO1 GABPB1 DPYSL3 GOLM1 MCAM CRK ABLIM1 DIO2 CYB5A FTO NAT1 PALLD RNMT PAM FMO2 CFDP1 CFI LTBP2 CD99 FGF1 NRCAM
RBM47 PELI1 ITIH5 UCHL1 NT5C2 RASSF2 DMTF1 ELL2 SLC1A3 POPDC3 IARS1 CA2 BMPR1A NEDD9 GSTP1 MRPS28 KLK13 B4GALT5 BCAP31 TMEM255A HSPA4 STIP1 CX3CL1 RPP38 MMP9
HEATR1 APOBEC3A TBC1D9 FZD6 ZNF451 PTCH1 MMP3 EXT1 BFAR VTCN1 ZNF394 SERPINB9 DHRS3 KIAA0040 UCK2 RIOK2 UIMC1 PPIG ACVR1B PLAG1 FMO1 ZNF430 LAMA4 SUCLA2 GPC3
ICE1 ADAM12 VLDLR CUL4A MANF ACSL3 STK17B AQP1 DEPP1 PPFIBP2 TMPRSS11E MS4A3 NES INTS9 RBMS1 MTPAP PDHX PTN BCL6 WAC TENT5A BPGM BTN2A1 USPL1 NOL11
NOTCH3 PER2 NAT10 ELF1 RIOX2 LTB ADIPOQ TMEM243 PSMD11 SLC39A14 SLC7A7 ALDH5A1 SERPINB8 TAF1A ADAMTS5 AKAP17A KRT13 BUD23 VPS72 OSBPL2 MELK IL32 OLFML1 CEACAM1 WDR43

Decreased expression (248):
PLK2 TMEM158 TUBA1A WSB2 NFE2L2 TFPI2 SLC3A1 ANXA4 HS2ST1 DDAH1 NETO2 SPATA20 NPTX2 ACOT9 P4HTM TPSAB1 IGFBP1 DMAC2L NPY COCH CENPU IFI6 REG1A CDK2AP1 STUB1
TST PROM1 APOBEC3B CLGN PRUNE2 IDH2 AGR2 NPTX1 THBS1 CDC45 PXMP2 SFN TPM1 RAMP1 PTGER2 PCP4 SERPINE2 CDCP1 EPS8 TGFBI KIF20A MLF1 PRAME GPX4 GSTZ1
FGFR3 MMD PLCB3 PARP12 PID1 KLHDC2 NPEPL1 DMBT1 BRCA1 FXYD2 DUSP22 CDC7 INPP4B DLK1 DES MLXIP HBZ SLC25A14 PITX3 PPP3CA NUP88 KNTC1 QSOX1 PFKL MTCH2
PHYH WASHC3 SMTN DYNLL1 DPYSL2 PAN2 DNMT1 AXL GNAQ AKAP7 CD69 HERC6 APPBP2 LXN PDGFC MYBL1 ATP8A1 PBLD GADD45A ISG15 STEAP3 PSD3 TRIB2 PIEZO1 REXO5
SLC25A1 ASAP2 NMU SAXO6 SMARCA2 CIT EPCAM ACADVL HAMP PDLIM4 SPINK2 PRIM1 SFXN3 RGS10 TYMS FKBP3 PFKP PPP2R3C DUSP1 TM7SF2 CDC42EP3 LETMD1 ARFGAP3 SPTBN2 SERPINA1
SLC4A4 POP5 TTC3 PASK CYP1B1 DPY19L2P2 PPP1R7 HPRT1 CFP GALNT1 OAS2 FADS1 TCFL5 CD180 SUMO3 SFTPA2 PRKAR2B LTF HTATIP2 MDK SERPINB6 GATD3 CEP15 NCOR2 CBY1
BMI1 ITPK1 MGP CMPK1 USP32P2 PRKACB CHEK2 ACADS PRPS2 HIP1R RFK CACNA2D3 AP1G2 MAPK1IP1L PPP3CB CCND2 REG1B NPAS2 ETFB ABCC3 CHKB SHISAL1 HPCAL1 RNASEH2A RBBP8
EFHC2 DENR PCYT2 CRYM MAMLD1 DEGS1 OAS1 PWWP3A CHAF1B TSPAN4 PYGL TAF15 RTN4 AGT SNAI2 PCYOX1L GALC NOL4 COX7A2 SELENOW CRY1 KLK1 GRIA2 TRMT5 MSLN
CCNA2 SLC38A10 MYBL2 NEFM KRT10 ZDHHC11 CCDC88A IFI35 AMIGO2 CLDN1 GNPTAB RELN DCT SNX6 PITPNM1 CRYL1 DGKZ LGR5 OXA1L TXNDC9 INHBA MARCKSL1 SCO2 POLE PRKCB
PDLIM3 STK25 PHACTR1 CDKN3 DNM1L NPC2 CDT1 COTL1 MPST CEP170 ITPKA CEL VCX2 SPA17 SLC25A15 TGFA CNN1 TUBB3 CCNI SMC1A MAP2K2 NBAS MPHOSPH9

Link: https://ncbi.nlm.nih.gov/gene/51690
